Gene list: minaprine-4230
Species: Homo sapiens
Database: Harmonizome dataset CMAP Signatures of Differentially Expressed Genes for Small Molecules
Set type: small molecule perturbation
Association: gene-small molecule associations by differential expression of gene following small molecule perturbation
Measurement: gene expression by microarray

Increased expression (99):
SLC39A9, GFER, DOP1B, KALRN, CSHL1, PDPR, TBX6, LARP7, PRAF2, ZNF235, SRF, TRIM31, DOK4, AFF2, PTPN11, FBXW4P1, ZNF415, KDM5B, DDO, CYSLTR1, PCDH8, PTK2B, NTRK2, CHRM2, MIER2,
AGFG2, SLC15A1, APOE, VAX2, LILRB1, FOXF1, HTR3A, TRIM29, SCGB1A1, ZNF484, HOOK1, TPSAB1, NPTXR, TRPC3, SUGP1, FZD1, BLZF1, HTR1B, GPNMB, GRM8, TRIL, MFAP5, CCR7, IL1RAPL2, CACNB1,
DST, EPHB1, SVIL, NPIPB15, SRGAP3, SNCA, KIF26B, PRDM14, HGD, SYT5, TMT1A, ACADS, NPR1, NOL4, PRUNE2, GBP2, CNGB1, MCF2L, CNTNAP2, MAP2, MRC2, COL4A6, GSTA1, LRRC75B, NOS1,
RMND5A, FBXO22, IGF2-AS, SP2, FABP3, COL14A1, CDH19, KCNH6, RGS5, CDK2, SNTB2, CCL24, LILRB3, DCAF15, ELAC1, PKD2L2, ATP2A3, NCAN, RAB6A, RCE1, RNF8, CDKL1, SACK1E, MAPK8

Decreased expression (97):
ACTR3B, ADAM2, ALOX12, ANKFY1, APBB3, ASPSCR1, BDNF, BEX4, CA9, CACNA2D2, CBX8, CCNJL, CD68, CD70, CEP85, CFAP45, CHMP6, CIDEB, CLCN5, CLDN1, COMP, CPNE7, CRYBB2P1, CUL9, CUZD1,
DDX31, EGLN3, ERCC2, ERCC4, FBXL15, FBXW7, FKBPL, FRMPD1, GLS2, GPR39, GRAMD1C, H1-4, H2BC17, H4C5, HAMP, IFI6, IFIT2, IFNA17, IL4R, ITPKA, JUNB, KCNN1, KCNS3, KLRG1, LIG4,
LLPH, LOC100287590, LRP5L, LRRC37A4P, MATN3, MBTPS2, MFHAS1, MICAL3, MVP, NFKBIL1, NOTCH4, NT5DC3, NUPR1, NXPE3, PARP3, PCYT2, PHEX, PLD3, PLEKHO1, PPP4R3B, PRR4, PRR7, RAB36, RBM19, RNF122,
RNF19A, RNPEPL1, RSPH14, SARS2, SCG5, SLC9A8, SLCO1B1, SMG1, SRD5A3, THBS3, THRB, TLR2, TMEM209, TMEM242, TMEM53, TNFSF15, TRIM25, UAP1L1, WDR18, ZNF227, ZNF74, ZNF778
